Mepivacaine
Homo sapiens, Enrichr library LINCS L1000 Chem Pert Consensus Sigs

Set type: genes differentially expressed after treatment with a drug or compound
Resource: https://maayanlab.cloud/sigcom-lincs/#/Download

Up-regulated or higher (246):
SPON2, FARSA, FCER1A, MAN2A1, SLC1A3, FAP, PPL, PAX6, LGALS8, RIMS3, MS4A4A, MEST, RCAN2, SPRY1, CCDC86, MYBPC1, C3, ADCY7, COL4A5, NIT1, IL32, MRPS2, KIAA0930, SLPI, CP,
IRF8, ELP1, KRT6A, FBN2, MRPL12, ASS1, USP7, POLG2, RBPMS, MICU2, MLPH, NUPR1, ELP5, CDC34, HSPB8, REEP1, MS4A6A, KLC2, TIMP1, ATP6V0E2, RAMP1, HOXB2, NNMT, RXRA, CNOT3,
CD14, VSIG4, C1R, SCARB1, RAB8A, PTP4A3, BLVRB, WFDC2, HPGD, HSD17B6, MFAP2, CPSF4, COPE, FIS1, SLC25A4, SLC4A2, CKB, ATP6V1D, AQP3, MYRF, ADORA2B, MKNK1, HMG20B, FUT1, FOXA2,
DES, KDELR1, LY6E, CREB1, ADARB1, CASP8, OPN3, GNA15, RAD23A, POLR1D, ABHD17A, MGAT2, ENO2, MLF2, SLC12A7, LMNB2, GPR37, TOP2A, KRT18, TYMS, MMP2, PRR5, SLC6A8, UBE2S, PLAC8,
NAPA, POLR2E, C1QA, AGT, AKT1, TMEM14A, GRAMD4, SLN, ACTG2, TIMP3, LPCAT1, NT5DC2, ACTA1, CHI3L1, RARRES2, OGFOD3, HOXA11, MAPK9, BHMT2, ADA, GCLC, SNRPB, IFITM2, PRC1, CLDN4,
OSR2, TAX1BP3, EMP3, SNX7, MEX3D, ABCC10, SOD2, RNPS1, SUB1, TRIP6, CASP10, KLHDC3, MFAP5, ACTC1, CA3, SMTN, TTN, MB, PBXIP1, PCLAF, PITX1, FBLN1, KANK2, MYL1, NKG7,
CD163, UBE2M, GAL, SLCO4A1, MUC5B, PLA2G2A, C1S, COL4A6, EML3, PPIC, TMSB15A, TMEM176B, VPS72, SERPINF1, TREM2, HOPX, NUSAP1, CCR2, MEIS1, MCM3, F12, TGM2, KLHDC10, BSG, CAPG,
CAPNS1, CXCL10, GCNT3, PRF1, FZD2, TMEM158, EZH2, HOXB6, RANBP1, CHST12, PDLIM3, ALOX5AP, TGFB1I1, BIRC5, CAMK1, KCNMB1, CKM, IFITM3, RTN2, MYC, KLHL41, CALR, HPGDS, SELENOP, RABAC1,
SERPINB3, WASF1, ANKRD36, PMM2, GSTA4, GMPR, PAXIP1, NUCB1, TNNC2, CNPY3, NXN, TRAPPC3, MRGBP, C1QB, TCTA, AHNAK2, TPI1, HLA-DQB1, TENT4A, TFF1, TRRAP, ACADVL, CDK2AP1, SPON1, TNNT1,
CXCL13, MTCL1, LRP5, GSTT1, CAPN1, ITGB2, KDM5D, ALDH3A2, PSMD3, IMPA2, PRPF31, STK26, FASN, PAFAH1B1, SERPING1, AK1, LAT2, ITGAM, TNNC1, RTN1, CHERP

Down-regulated or lower (243):
CAST, MEF2C, PKIA, AZIN1, XPNPEP1, SPINT2, PRG2, DDIT4, CAB39, ELF1, CXCL12, ZNF423, CXADR, PELI1, EFCAB14, TSNAX, IL6ST, BCL2A1, UQCRH, TCF7, SAT1, ERP44, RPS26, PADI2, FOSB,
PBX3, NFIB, PRKCH, RARRES1, FAIM, SEC11A, SMARCC1, MT1HL1, PPP3CA, MCAM, TNFAIP3, HBB, SEL1L, DDB2, HAT1, IFI6, DIAPH2, CRABP1, YPEL5, ICAM2, MT1F, PCM1, OAT, UBE2G2, ZBTB10,
MTF2, ARMCX2, SPARC, HMGA1, DDX42, MYO1B, AHCY, TGFA, SKAP2, FZD6, GSTM3, TOB1, HEY2, MGAM, ALDH5A1, MAP1LC3B, THBS1, SMAD2, GPX7, PBLD, RNF38, ALCAM, MRPS16, MT1G, TM9SF3,
TBL1XR1, MARCKS, LSM5, PLPBP, MKNK2, SARAF, EIF5, SRPX, RIPK2, BAMBI, KCNJ16, HTRA1, DEFA4, ACVR1, EAPP, CYP1B1, NOLC1, MT1H, CCPG1, DUSP3, MBNL1, RCN1, EIF4B, ATP6V1G1, UMOD,
MPO, FAM111A, ADGRL4, KDM3A, TM4SF1, GNG11, NTRK2, NET1, XRCC5, TYRP1, SCG3, CSGALNACT1, TMBIM6, PIK3IP1, STEAP1, NR1D2, NMI, ID1, GNG5, PTPRK, ANXA1, PHF20, ZNF721, CLEC11A, TBC1D15,
LY75, CMPK1, CYP4B1, HSPA1A, NEBL, IGFBP5, ERAP2, SCN3A, EIF5A, FAM171A1, ITGB3, BCAT1, SELL, ID3, ATF3, MT2A, SH3YL1, EPCAM, SWAP70, SH3BP5, DNAJB4, ROBO1, PDCD4, GREM1, FUBP1,
VAT1, BMP6, SLC35E3, SCG5, RPS27L, IL1R1, DNAJC6, PCDH9, PPCS, ADD3, CADM1, SLC2A10, CDKN1A, PABPC3, PECR, LEFTY1, JAK1, SCUBE2, RRAGD, SFPQ, TUBB2A, HNRNPK, DDIT3, SLC4A4, TFPI2,
OGA, BCAS2, ITGAV, JAG1, MAL, CDH1, MT1X, NUP93, IDI1, NAP1L1, INSR, GRAMD1C, RBMS1, WBP1L, KCNJ15, ARHGAP29, LAMP3, SQOR, TSPYL5, SEC31A, CXCL5, SELE, RAB21, ATP5MC2, CDKN1B,
CD40, HSPD1, G0S2, PTX3, NUDT9, CLC, PABPC4, PHLDA1, UBQLN2, APBB2, BBX, SORL1, ATP8B1, RNASE3, BST1, KRCC1, IGF2BP2, PF4, VNN2, PPIF, MMD, CRISPLD2, APOLD1, HEY1, RASA4,
ERAP1, ADIRF, ERG, CXCL8, HAL, UCHL1, PEBP1, GLDC, YWHAZ, ATIC, UBE2E3, FLRT3, CIAO3, BHLHE41, SET, NGRN, GPR137B, PDE4B
